# Diisopropyl Fluorophosphate-3.75 mg/kg in Water-Rat-Heart-5d

Organism: Rattus norvegicus
Source: Enrichr library DrugMatrix
Set type: genes differentially expressed in rat or human cells and tissues after a compound
Resource: https://ntp.niehs.nih.gov/drugmatrix/

Up-regulated or higher (305):
Abi3bp, Abra, Acat1, Acta2, Adamts1, Adora3, Adprhl1, Auh, Aldoc, Alpk3, Amfr, Ap2m1, Apoe, Arhgap21, Arhgdib, Arid2, Arl2bp, Asb8, Atf3, Atp1b1, Atp5f1a, Atp5f1c, Atp5mc1, Atp5mc2, Atp5mc3,
Atp5mf, Atp5po, Atp6ap2, Atp6v0b, Baat, Bach1, Bag3, Bmi1, Bri3, Brk1, Btg2, Bzw1, C1h11orf58, C1qbp, Calm2, Camk2b, Cbln1, Cbx6, Ccdc80, Ccn3, Ccng1, Cdadc1, Cdc42ep3, Cebpd, Cep85,
Chmp5, Chpt1, Churc1, Ciapin1, Cidea, Cisd1, Cisd3, Clpp, Clpx, Clta, Cltc, Cnp, Col4a5, Col6a1, Col6a3, Cops9, Coq7, Cox17, Cox18, Cox5a, Cox6a2, Cr1l, Crat, Cryab, Crym,
Cxxc5, Cyp1a1, Dcn, Dennd2b, Depp1, Dmac1, Doc2g, Dsp, Dstn, Dusp2, Eef1g, Egln1, Ehd4, Eif2s2, Eif3h, Eif4g2, Eln, Etfb, Ewsr1, Fabp4, Fbxw5, Fcgrt, Fgl2, Fh, Flna,
Folr1, Fos, Foxa3, Fth1, G0s2, Gabarap, Galnt2, Ghdc, Gja1, Glod5, Glul, Gnao1, Gpc1, Gpm6a, Gpx3, Gstp1, Gtf2h5, Hadhb, Hdac5, Hdip1, Hif1a, Hmgn3, Hypk, Id2, Ifrd1,
Inha, Iqsec2, Irf2bpl, Itm2c, Jade1, Jtb, Jun, Kank1, Kansl2, Kat2b, Kcna2, Kdelr2, Kidins220, Klc1, Klc4, Klhl41, Klhl7, Kmt2b, Lamp1, Ldaf1, Ldha, Ldhb, Lgals1, Lhfpl6, Lrpprc,
Ltap1, Lum, Macrod1, Mag, Mat2b, Mbp, Mcee, Mcrip2, Mdh2, Mfap5, Mfn1, Miga2, Mmp14, Mob4, Mrpl18, Mrpl27, Mrpl4, Mrps28, Msl2, Msl3, Ndel1, Ndfip1, Ndufa10l1, Ndufa3, Ndufaf8,
Ndufb11, Ndufb7, Ndufb8, Ndufs2, Ndufs6, Ndufs7, Nedd4, Nlgn2, Nme2, Nnat, Nomo1, Nptn, Nrep, Ntmt1, Nudt4, Nudt7, Obscn, Pacc1, Park7, Pcca, Pcolce, Pde4dip, Pdlim3, Pecr, Penk,
Pgam1, Pitpnb, Plaat3, Plpp3, Poglut3, Polr2c, Polr2f, Pon2, Popdc2, Postn, Ppfibp1, Ppp1r18, Ppp2cb, Ppp3ca, Prdx1, Prdx2, Prps1, Psmb4, Psme1, Ptcd3, Ptgds, Plp1, Pts, Puf60, Qki,
Rab11fip5, Rack1, Rbbp7, Rbpms, Retreg1, Rexo2, RGD1561181, Rheb, Rnase4, Rnpep, Rpl32, Rpl35a, Rps17, Rps3a, Rps5, Rps7-ps20, Rps8, Rrad, Rraga, Rrp7a, Rtn1, Sae1, Scg5, Sdcbp, Sdhb,
Sdhd, Selenoh, Sfrp2, Sh3bgr, Sik1, Slain2, Slc25a3, Slc25a30, Slc38a2, Slc4a1ap, Sln, Sod1, Sorbs1, St3gal5, Stard7, Sub1, Sulf2, Sumo3, Syt4, Tagln, Tcf4, Tcp1, Tfb2m, Tgoln2, Thbs4,
Timm8a1, Tle5, Tln2, Tmed10, Tmed2, Tmed9, Tmem50a, Tob2, Tpm1, Tpt1, Trappc2, Txnip, Ube2g2, Ubqln4, Ucp2, Uqcrh, Urod, Use1, Usp14, Vdac3, Wdr13, Wsb2, Xirp1, Ybx1, Ybx3,
Ywhae, Zc3h15-ps3, Zfp219, Zfp36, Zfp638

Down-regulated or lower (294):
Abhd18, Acaa2, Acadl, Acadm, Acads, Acadvl, Acsl1, Actn2, Adam15, Adgre5, Afg3l2, Agl, Agrn, Ak3, Akr1a1, Akr1b1, Akt1, Alas1, Alas2, Anxa5, Apoo, Araf, Arf4, Arf5, Atp5f1d,
Bag6, Bcas2, Bckdhb, Bckdk, Brd4, Bsg, Btbd1, Btbd10, Btf3, Cacna2d1, Canx, Card19, Casq2, Cav1, Cavin1, Cavin2, Cavin3, Ccdc141, Ccdc47, Ccni, Cd1d1, Cd36, Cd74, Cdc50a, Cert1,
Cfl1, Chchd4, Ckap5, Ckm, Clic5, Cln8, Clu, Cmbl, Coa5, Col4a1, Copb2, Cox7a2l, Cox8b, Cpd, Cpt1b, Cpt2, Cs, Csrp3, Cstb, Ctbp1, Ctnnal1, Cul3, Cycs, Dab2ip, Ddx1,
Decr1, Dennd5a, Dffa, Dlat, Dnaja2, Dnajc3, Dnpep, Dohh, Dpagt1, Dram2, Dync1li2, Eef1b2, Eef2, Ehd2, Eif4e, Eif5, Fahd2a, Fam111a, Fam162a, Fblim1, Fbxw11, Fhl1, Gadd45a, Gda, Gdi2,
Gmpr, Gnb1, Golga7, Got2, Grpel1, Gspt1, Gtf2b, Gypc, Habp4, Hadh, Hcfc1r1, Hfe, Hhatl, Hk1, Hnrnpk, Hprt1, Hrc, Hspa5, Hspa8, Hspb6, Hspb7, Hspb8, Hspe1, Ibsp, Id3,
Igfbp5, Immt, Ipo7, Itga7, Itgb1bp2, Kcnj8, Kcnt1, Kdelr1, Kgd4, Khdc4, Lamb1, Lamtor2, Laptm4b, Larp4b, Ldb3, Ldhal1, Lgals3bp, Lias, Lmcd1, LOC120101643, LOC690109, Lrrfip2, Ltbp4, Marchf6, Mfge8,
Mfn2, Micos10, Mlip, Mmp15, Mpc1, Mpnd, Mrfap1, Mrpl16, Mrpl42, Mrpl9, Mrps12, Mrps14, Mrps16, Mrps23, Mrps25, Mrps30, Mrps7, Mrps9, Msmo1, Mtch2, Myadm, Mybpc3, Myh9, Myl3, Mylk3,
Nap1l4, Ndufa5, Ndufb10, Ndufv2, Neurl2, Nexn, Nfe2l2, Nfib, Nit2, Nnt, Nol3, Npm1, Osbpl9, Pabir1, Pacsin3, Pdia3, Pdk1, Pdk4, Pdlim1, Perp, Pfdn2, Pfkm, Pgap6, Pgk1, Phb2,
Plec, Pln, Pnpla2, Popdc1, Ppa1, Ppm1a, Ppp1r3c, Psma1, Psma4, Psma5, Psmb3, Psmc4, Psmd4, Pxmp4, Rab11a, Rab11b, Rapgef5, Rnf10, Rnf7, Rpl10, Rpl10a, Rpl12, Rpl23, Rpl29, Rpl39,
Rpl6, Rps11, Rps19, Rps20, Rps6, RT1-Da, Rtl8a, S100a16, Samm50, Sccpdh, Schip1, Scp2, Sdf4, Serbp1, Sert1, Sf3b2, Sgcb, Slc12a7, Slc25a4, Slc2a4, Slc35f5, Smad5, Smim7, Smpd1, Smtn,
Snw1, Sod2, Sorbs2, Sox18, Sparc, Sparcl1, Spink8, Srsf11, Ssbp2, Suclg1, Sult1a1, Swi5, Tagln2, Tardbp, Tcea3, Tfam, Timm23, Tm9sf4, Tmcc2, Tmem126a, Tmem14c, Tmem38a, Tmem41a, Tnfrsf12a, Tnni3,
Tnni3k, Tnnt2, Tpm4, Tprg1l, Trim72, Tspan3, Ttc1, Tubb4b, Ube2b, Ube2j2, Ubqln1, Ubxn6, Uqcrc2, Vdac2, Vim, Wbp2, Zeb1, Zfp36l1, Zfp36l2
